Organism: Homo sapiens
Source: Harmonizome dataset LINCS L1000 CMAP Chemical Perturbation Consensus Signatures
Set type: small molecule perturbation
Association: gene-small molecule associations by differential expression of gene following small molecule perturbation
Measurement: gene expression by L1000 assay

Increased expression (33):
XIC PLAU IKBKE GRM6 SLC13A3 CA12 GNG12 CACNA1A MTMR11 RUVBL1 SLC7A7 DSCAM GBA1LP SLC9A7 LGALS3 PTGER3 GS1-600G8.3 ZNF667 OR12D3 NDP PTPN18 AGA NIT2 PAPPA2 TNFSF10
MRPS16 MYO16 HOXA5 PTGIR RAB33A THSD7A EYA2 TSFM

Decreased expression (65):
- PTK2 (protein tyrosine kinase 2)
- JMJD6 (jumonji domain containing 6, arginine demethylase and lysine hydroxylase)
- GNAI1 (G protein subunit alpha i1)
- GPR45 (G protein-coupled receptor 45)
- CLTC (clathrin heavy chain)
- MLXIPL (MLX interacting protein like)
- CCT8L2 (chaperonin containing TCP1 subunit 8 like 2)
- SPR (sepiapterin reductase)
- IKZF1 (IKAROS family zinc finger 1)
- NGRN (neugrin, neurite outgrowth associated)
- SMAD9 (SMAD family member 9)
- OXA1L (OXA1L mitochondrial inner membrane insertase)
- ALDOA (aldolase, fructose-bisphosphate A)
- RPS4Y1 (ribosomal protein S4 Y-linked 1)
- ODAM (odontogenic, ameloblast associated)
- LRAT (lecithin retinol acyltransferase)
- AOC4P (amine oxidase copper containing 4, pseudogene)
- SMPX (small muscle protein X-linked)
- SLCO3A1 (solute carrier organic anion transporter family member 3A1)
- E2F4 (E2F transcription factor 4)
- FAF2 (Fas associated factor family member 2)
- SEMA6C (semaphorin 6C)
- CPLX2 (complexin 2)
- UIMC1 (ubiquitin interaction motif containing 1)
- ZCCHC14 (zinc finger CCHC-type containing 14)
- PMM2 (phosphomannomutase 2)
- FHL1 (four and a half LIM domains 1)
- NT5DC3 (5'-nucleotidase domain containing 3)
- EPHA3 (EPH receptor A3)
- FABP2 (fatty acid binding protein 2)
- USP10 (ubiquitin specific peptidase 10)
- PCOLCE2 (procollagen C-endopeptidase enhancer 2)
- RPL23A (ribosomal protein L23a)
- H1-10 (H1.10 linker histone)
- RPL37A (ribosomal protein L37a)
- AEN (apoptosis enhancing nuclease)
- TCAP (titin-cap)
- ESRP2 (epithelial splicing regulatory protein 2)
- TUBA1B (tubulin alpha 1b)
- ZNF646 (zinc finger protein 646)
- RPL32 (ribosomal protein L32)
- H3-3B (H3.3 histone B)
- CLCN1 (chloride voltage-gated channel 1)
- RHBG (Rh family B glycoprotein)
- SPOP (speckle type BTB/POZ protein)
- CNOT9 (CCR4-NOT transcription complex subunit 9)
- THAP9-AS1 (THAP9 antisense RNA 1)
- BCL2A1 (BCL2 related protein A1)
- GHSR (growth hormone secretagogue receptor)
- F10 (coagulation factor X)
- RPL19 (ribosomal protein L19)
- SDK2 (sidekick cell adhesion molecule 2)
- SP140L (SP140 like nuclear body protein)
- SYNPO2L (synaptopodin 2 like)
- LDB3 (LIM domain binding 3)
- MXRA7 (matrix remodeling associated 7)
- S100A5 (S100 calcium binding protein A5)
- MTAP (methylthioadenosine phosphorylase)
- VPS33B (VPS33B late endosome and lysosome associated)
- PHB2 (prohibitin 2)
- LAMA2 (laminin subunit alpha 2)
- P2RX1 (purinergic receptor P2X 1)
- ACTA1 (actin alpha 1, skeletal muscle)
- CRYGC (crystallin gamma C)
- CT62 (cancer/testis associated 62)

Set: BRD-K98667932
